Organism: Homo sapiens
Source: BioGRID ORCS
Library: GECKO (CRISPRn, knockout, Cas9)
Format: Pool, negative selection
Genes scored: 18076
Analysis: BAGEL
Hit criterion: Score.1 (Bayes Factor) >= 3.0
Study: Toledo CM (2015), PMID 26673326

Hits (1673):
EIF6, PTPMT1, HEATR1, RRP9, SLC25A26, ORC6, RPS8, POLR2D, WWTR1, NDUFS2, ATP6V0B, NUP93, NDUFB10, YARS1, HDAC3, POLR3B, HAUS3, PPWD1, POLR3A, TAF1C, CSTF3, RACGAP1, PRPF6, EEF2, FARSB,
RABGGTB, CCNA2, SPC24, NAA30, LAS1L, EXOSC10, TBP, HMGCS1, NAA25, NIP7, RBBP6, TSEN54, EIF2S1, HSD17B10, XRN1, PSMB2, PDCD7, DNAJA3, CEBPZ, ATP6AP1, UTP4, DCLRE1B, RPL8, PCNA, DHX15,
MCM6, RBX1, INTS15, GPN3, TRIP13, NSUN4, RIOK1, PSMA3, TMEM258, ATP6V0C, PRPF19, DARS1, FDPS, POLR1E, CTU2, PMF1, PSMG3, EIF2B5, UBE2C, DDX27, LSM11, YARS2, CIAO2B, CHEK1, RPA3,
CTDP1, SMG5, UTP25, NDUFAF3, CBX4, TAF9, PRPF38B, ATP5F1B, TXN, GFM1, CTCF, TRAPPC11, TSG101, HJURP, POLR1B, BRIP1, REV3L, UFD1, XAB2, BRF1, HSCB, DHX33, PSMB4, PDCD2, HSPA8,
WDR74, VPS25, MAK16, DGCR8, TAF12, CENPE, SNAPC2, RFT1, NUCLEOLIN, SOD1, RNF25, PTK2, MCMBP, PSMB3, POLR2E, KRI1, UROD, POLR1A, DIMT1, LARS1, TERF2, ACTL6A, NKAP, MRPL53, MTREX,
TARS1, LSM2, PLK1, SEC61A1, GAPDH, CPOX, LSS, EXOSC1, DARS2, NUP88, PSMA5, GINS3, DBR1, CHP1, PARN, SNRPD3, POLR3H, RPS13, COX5A, MCM2, NFS1, RSL1D1, POLD3, HAUS7, RPA1,
CHMP2A, PPAN, HCFC1, SYS1, HAUS5, THOC7, TOMM40, EIF3A, FASN, NOL12, CSNK2B, AIFM1, NELFB, KPNB1, ANAPC4, TPI1, MED30, NDUFB9, NOP14, TUBE1, PRIM1, PSMA2, RSL24D1, RPL6, MAD2L1,
GEMIN8, RPL13A, POLR2I, RAD51C, GNL2, NR2C2AP, SS18L2, SNRNP25, TMEM41B, AURKA, PPP4C, RPS15A, WDHD1, DHX35, SNRPD1, GTF3C1, TUBG1, WDR26, COA3, RPS9, NLE1, PPP1R8, RPL14, PMPCA, SRP54,
ATP6V1C1, MED21, SMC2, MDN1, PET117, ZNHIT6, VARS2, TPT1, TAF3, RPL9, TP53RK, PPP4R2, EIF3H, MED26, RPP14, SNAPC4, DPH3, ZPR1, EIF2B2, DDX42, RPS11, RAN, NDUFAF7, DTL, SRSF3,
LRR1, GTF2A2, MRPS12, SSB, ATMIN, GRPEL1, LSG1, MRPL9, COPB1, EIF3D, PSMA7, NUBP2, IMP4, XPO5, PSMD1, RPL32, ELAC2, SSRP1, DDX51, HAPSTR1, ABCB7, NUP42, NDUFB4, ATP6V1B2, HMBS,
TUT1, RPL37A, GEMIN5, LTO1, PPM1D, EIF2S3, PSMD2, CPSF1, TCOF1, RUVBL1, RPS28, CDIPT, DHX8, ATP2A2, EEF1A1, SRRM2, CARS2, CEP192, EIF2B4, RPS3, ARFRP1, NCAPG2, BUD31, RBM17, YY1,
NOC4L, MED14, CDK9, PSMC2, ATP5ME, POLR2F, RPS6, CENPI, BCL2L1, POLR2L, NUTF2, EXOSC8, PSMA6, PSMD14, SMC1A, CDKN2A, DDX24, HNRNPU, PSMB7, RPL35A, NMD3, SAE1, RACK1, TSEN2, CSTF1,
CMPK1, TCP1, EIF3B, CIAO1, DDX59, PFDN6, GINS1, MRPL47, NDC80, NDUFS7, TRAPPC4, INTS10, PPP2R1A, AFG2A, NUBPL, ANAPC2, PLK4, ECD, TEN1, SRSF2, NOB1, EIF4A3, PPIE, DDX56, WDR55,
SRSF1, RPS20, LHX2, POTEG, POLR1H, SMG7, PMVK, FBL, PRPF38A, NOP58, RFC5, HARS1, PFDN2, MDM2, RPLP2, PSMA4, ERAL1, KIF18A, UFSP2, MED11, NRF1, GABPB1, RTRAF, PPP2R5B, AIRIM,
MRPL4, ARIH1, CHCHD1, WDR1, SLC7A6OS, HSPA14, RPL29, AARS2, PPP2CA, RPS5, NCAPG, TECR, POLRMT, SUMO2, GLRX5, POLR3K, PSMD3, LONP1, ANAPC13, MRPS28, RTF1, SQLE, EIF1AD, IPO7, NSL1,
ALG1, RIOK2, CRCP, SOD2, YEATS4, UBA5, PNO1, RNPS1, SARS1, NUDCD3, RAD21, PSMC3, AFG2B, MRPL12, PET100, WDR43, OSBP, CENPL, BARD1, ERCC2, ATPAF2, NAA15, CENPW, ALG2, SFPQ,
AASDHPPT, RFC3, HSD17B7, NDUFAF6, SETD1A, TONSL, RFWD3, CFAP298, NSMCE1, EBNA1BP2, DAXX, WDR70, CHERP, MRPL39, EXOSC4, MATR3, CDC20, TAF1B, RCC1, NSMCE4A, NARS1, PSMD8, DDX46, TLN1, GADD45GIP1,
MRPS35, PDRG1, STX5, VPS13D, NFYC, WRAP53, WARS1, SLC25A3, G6PD, NOLC1, RPS27A, ARPC4, GTPBP4, YKT6, PSMG1, CENPM, COPG1, DHX38, POLE2, TINF2, CDC6, BYSL, PRMT5, CTNNBL1, RTEL1,
MED8, MED19, MCM3AP, EIF2S2, ELOB, ANKRD49, VPS28, GTF2H3, ATP6V1A, STK39, NOP16, NAA38, DNAAF10, ALG13, VARS1, CDCA5, NAT10, EIF5B, AARS1, RPL37, RANGAP1, EED, LETM1, SNRNP200, PMPCB,
DDX23, MRM3, TUBGCP6, PSMG4, ARPC3, POLR1G, TUBGCP2, WDR24, PSMB1, KNTC1, PGS1, SPATA31A6, RPS14, SACM1L, LSM7, YEATS2, APEX1, XPO1, PGGT1B, EIF5, COX5B, RPL38, CCNH, BUB3, COPA,
COG4, RAB6C, SPDL1, RPL23, DPH1, NDOR1, NCAPD2, VHL, DHX9, SGMS1, UBE2I, TBCA, MCM7, GGPS1, WDR18, CIAO3, CILK1, TIPIN, TOMM70, CTU1, DCTN5, RNASEH2C, UQCRFS1, CNOT2, TMED10,
RPL30, RPS21, TICRR, RRP15, EIF1, TSEN34, NOP2, AATF, FARSA, UBE2H, SFSWAP, MTOR, TTI2, RCL1, SRRM1, THAP12, EIF5A, METTL2B, POP5, SF3A2, SIAH2, DYNC1I2, ARPC2, NSA2, MRM2,
GPATCH4, RRM2, PCF11, DDX20, UNC50, CDC25B, PTAR1, RMI1, CRKL, INTS12, BOD1L1, GLRX3, TTF1, DDX47, IST1, TEFM, SPTSSA, BORA, DMAP1, PCID2, CEP97, RPL34, UBE2M, FANCG, NDUFA2,
DYNLRB1, TTC1, BCS1L, LSM4, ICE2, TEDC1, TPX2, ERCC6L, CLASRP, MRPS18A, RMP24, TIMM29, SMG6, MTO1, NDE1, PHB2, SON, BRF2, SKA1, CINP, ATP5PB, SF3B4, DDB1, METTL16, PSMD6,
CCT5, SART3, CDT1, RFC2, UTP14A, DCTN3, TUBGCP3, BDP1, NAA20, RPS15, EXOSC9, NOL8, RPL28, ATP6V1F, UBE2D3, MRPL20, HMGCR, SF3B2, NCAPH, GAGE2A, SSU72, POLA1, RPL7A, NCBP1, CALML6,
YAE1, DHX36, DNAJC11, CDC7, MRPS14, SNRNP70, ELOC, PES1, NBAS, CDS2, S100A11, FBXO5, SYNGR3, ESPL1, UPF1, ASH2L, DDX5, RNASEH2A, NARS2, ELMO2, RPS18, NFRKB, PRPF31, MRPL13, VCP,
MOCS3, PPIAL4G, DIS3, RPL36, FURIN, MRPL35, PRPF39, CHMP3, BCAS2, RNGTT, DRAP1, SRP14, UFL1, IRS2, DYNC1H1, SCGB1C1, CDCA8, MAD2L1BP, TRAPPC8, SEC62, EXOSC5, RPL11, ZNF808, CCDC12, POLR2A,
CHD2, HNRNPA2B1, TIMMDC1, IL23R, VMP1, SART1, NOPCHAP1, H3C13, RPS29, TRMT112, SNRNP27, COPE, TBCC, RPS19, NSMCE3, PHF5A, DENR, SNRPF, IMP3, SNRPC, ARL17A, NOM1, BCL2L2-PABPN1, MIMS1, RABGGTA,
ATP6AP2, CHTOP, POLE, CCND1, DDX1, CDC16, CLTC, KIF2C, PIK3C3, UTP23, MRPS24, UBE2S, FSAF1, SLC39A7, LEO1, UVRAG, RAD54L, UTP20, SRSF7, PARS2, CDK5RAP3, MRPL41, RPL31, UQCRB, HYOU1,
FANCL, DDX21, NUP153, TAF8, PSME3, CLCA4, NDUFV2, MRPL1, KANSL2, COQ6, TADA1, SNW1, NDUFB2, PRELID3B, COQ4, EIF2B1, NGDN, FBXO17, GET3, TUBB, COA7, DRC4, RPS26, TECRL, MRPL17,
POLR1F, RPP21, ENO1, RP11-466G12.4, LCE1A, DPAGT1, MTRNR2L3, RNF113A, EDC3, SMC5, TAMM41, TRIB2, MDM4, DCTN4, PTCD1, PCBP1, PPP1R35, TOP2A, NDUFAB1, RCC1L, CCT8, GUF1, OIP5, NRDE2, IPO13,
E4F1, CCDC86, OSGEP, PKN2, ARMC5, SNU13, SAA4, KDM8, COX6B1, ARMC7, DDX18, DNAJC17, CHD4, SLU7, GET1, RABL2A, TUBA1B, RHOT2, POLR1C, SRFBP1, DDX41, NXF1, ZBTB17, PIGY, SNRPA1,
COX15, HUWE1, NFYB, NDUFAF2, RPL10, MRPS21, CCDC181, CWC22, CCT2, RBM28, TIMM22, TRIAP1, WDR33, COG3, MMS22L, TNPO3, RPL27, COA6, ADO, PAF1, JAKMIP2, ERCC1, HINFP, SF3B1, OR11H4,
TOMM20, TOMM22, ALYREF, ZSWIM2, RNASE4, WDR46, MRPL57, FLYWCH2, RPAP3, RNF20, CYP4F2, ACTR6, COX4I1, GTF2E2, HYPK, SUPV3L1, DOT1L, TUBD1, RFXAP, MARS1, GFER, DCTN1, AGAP5, RPA2, ZBTB18,
TSLIG1, SRRT, ATR, RRM1, WEE1, CENPC, NDUFA3, INTS8, TTC27, SLFN11, USPL1, SLC25A5, MRPL36, TMED2, TMEM69, GUK1, NDUFS3, CENPA, MED4, THEM5, DHX30, PRPF3, NOP10, CHTF8, RPF1,
MRPS18B, WDR82, FGFR1, IPO4, DNAJC2, XRCC4, PHAX, UBE2A, MRTO4, RUVBL2, RPL13, TXN2, RPS10, SLC35B1, ODR4, ATP5F1D, ZNHIT1, KNL1, COX6A1, MT1A, RPL5, TAS2R30, TRIP6, PFDN1, TELO2,
NDUFB1, MRPL22, EFTUD2, BKGD, FANCE, TRAIP, ISG20L2, TUBGCP4, PLEKHA3, RPS16, ACTR1A, ZNF506, ATP5F1A, SNAPC1, ANAPC11, RBM18, EIF1AX, TIMELESS, PDIA3, CIRSR, ZNF830, CAPZB, ZNF736, COX17, MRPL24,
SMARCB1, CENPP, MOB4, FANCM, VTA1, CCSER2, NELFE, COX14, NCAM2, U2AF1, FAAP100, UBTF, GFRA4, RBM14, TXNL4B, LRIT2, ESS2, MRPS16, MCAM, TEPSIN, ISCU, TBL3, SAP18, EIF4E, NOC2L,
HUS1, BRCA1, EWSR1, POLR2K, ATXN2, TTC28, ZNF138, TKT, GRB2, UTP18, DUSP14, FADS6, NHEJ1, NOL6, PIGW, MRPS7, MAPK1, ACSL3, RPP38, SPC25, MRPS2, WWP1, BTAF1, SDE2, DDX39B,
GGT1, GID8, TPH1, SSH3, CTAG2, SAR1A, METAP2, ORC5, GEMIN7, PRAMEF13, POLR2H, FAM177B, ZAR1, TAF1, HSP90B1, TOPBP1, DOLK, ARHGAP18, SLX4, MRPL28, HTATSF1, UBL5, TXK, DESI1, UFC1,
TAF2, EIF2B3, MRPL54, LAGE3, PIGL, MED20, TNIP2, DCTN6, RIMS2, DYNLL1, NSF, MRPL3, C1QBP, KDM4B, HNRNPK, NAA50, SIGLEC15, MBTD1, DDX49, EFL1, ALG11, ZNF486, NDUFA8, OR4K17, MCPH1,
CEP295, KIF27, KAT8, PRAMEF18, NDUFS5, PSMD7, SPRTN, UQCRH, RAD18, PYROXD1, BIRC6, SCO2, EIF3M, ELL, MRPS26, EAF1, NVL, RAP2A, SUPT6H, SEC61B, DAPK1, RRP1, RPAIN, GARNL3, MRGPRG,
C19orf25, FERMT2, AKIRIN2, MALSU1, ARCN1, RPL24, ELP5, KRT35, PDAP1, TRIM7, GFM2, GTF2A1, SUZ12, FNTA, SMC3, TIMM44, POLR3C, HAUS4, MARS2, MAGEA12, TRUB2, NDUFB11, POLR3E, RPS12, SERPINB1,
PRDM12, AURKB, RPS7, TXNRD1, ZNF257, COG7, NACA, SNRPB2, PDCD2L, FUT9, SYT14, ELP4, CCL13, SSX1, CUL3, DENND6A, XRCC6, PSMD13, MRPL15, MRPL58, DAP3, TTC38, CITED2, NUDT21, SF1,
CUL2, GET4, SNRPD2, TXNDC16, PDCD11, NPPB, BUB1B, PZP, MVK, MROH6, CNOT3, MAGEB10, RFC4, FAAH, SNAPC3, CDK7, LAMTOR5, PNPT1, COASY, CDAN1, TBC1D16, TMEM52, TOP3A, THAP11, AHSA2P,
LIN54, CLPX, PELO, RPS4X, DNAAF5, DNAAF1, CNOT6L, SLX9, PSMB5, RMP64, WDR59, PQBP1, CENATAC, TUBG2, NEDD8, CDIN1, ZBTB32, PCDHB16, CLPS, PRRC2A, RAD9A, CRNKL1, PUM2, GNL1, LINC02901,
PWP2, FAM216B, ARL4A, NOTCH2NLA, KRTAP2-3, STAG1, GLI4, PALB2, SRP68, NUP133, EXOC7, RSBN1L, MRPL33, OR4F5, CPSF4, PLCZ1, ZFAND3, KIFC2, MRPS30, MRPL18, RDX, UFM1, INTS7, MRPL38, MRPL34,
FSD2, PYCR3, ALG6, MRPL49, ANKRD36, ETF1, BRD4, KTI12, TTC23, QRSL1, NDUFA13, KANSL3, TEKT3, VMA22, EXOC4, H2BC14, SRCAP, VPS54, METTL17, KLF16, HEATR3, RSAD1, PI4KB, MYC, DDX3X,
TYW2, ASB12, SLFNL1, PRC1, ABT1, MED12, AKAP8, HYCC2, HDIP1, CNIH1, C1orf105, PTPN11, LAMTOR2, MRPS10, NDUFAF1, NICN1, ZSWIM8, IPO11, MBD3L3, MED29, KDM1A, ZMIZ1, GABPB2, KAT14, DSN1,
TNRC6A, BPTF, PSMC6, TAF1A, CDC5L, NUGGC, SNF8, PIK3C2A, NAB1, AC091060.1, SLC9D1, UBE2N, ERH, NHP2, SGF29, TCF25, HMGXB3, FANCF, NDUFAF5, UBA2, DONSON, MRPS34, BANF1, ADGRG5, PPP1R7,
CCAR1, SWI5, ZNF280B, TFAM, TIMM10, CHMP4C, MIOX, GZF1, OGFOD1, RSBN1, LSM5, IGHMBP2, POTED, MRPL46, MRPS25, EGR1, ZNF45, JUNB, TSPAN11, CSNK2A1, PDSS2, TSR1, UBA52, SAAL1, COX11,
PPM1G, SMU1, MPDU1, ZNF207, VMA21, CYC1, GPS1, MED28, CCNK, SUGP1, H2BC21, PTPN23, RP11-110H1.2, PPIG, SNRNP35, CC2D1A, FRG1, PKN3, PRPF8, TOE1, RIF1, B3GAT3, TMPRSS9, RPP30, SRPRA,
MEAK7, H2AC16, SHCBP1L, CDC42BPB, FH, CHMP4B, MED17, PSMB6, PLEKHJ1, MUL1, PPIA, DCAF12, QRICH1, NDST2, HAUS8, ZNF503, TUFM, CCDC74A, NUP58, ZFR, NUP155, VPS53, ZNF223, SEPHS1, CTSH,
KRT10, MT1E, FSIP1, PRRC2C, EAPP, PARVA, BCL7C, MT4, PPP1R10, RPLP1, EIF4B, RILP, PPP1R12A, TMEM154, PINX1, MEX3B, MAPKAP1, KRTAP3-3, GAR1, CUL1, IFT57, CENPN, DIDO1, PPA2, FANCA,
SMPX, KDSR, UIMC1, ALDOA, INO80E, HRH3, MIOS, ELP3, GAGE12H, GLT1D1, IPO9, TRIM37, VPS50, DPM3, H1-4, VMA12, CAPN13, NAA10, XCL1, NELFCD, TUBGCP5, C16orf78, SOHLH2, RAC2, PRRX1,
FSIP2, SEC16A, TMEM233, ZW10, TSLIG3B, POLR2B, RBM8A, COQ10B, NME4, KLHDC3, ZMPSTE24, ZFC3H1, RBM12, PRMT1, GEMIN4, FNTB, CIP2A, DUT, SLITRK1, CLUL1, GADD45B, CFDP1, MASTL, PRAMEF16, UBXN4,
SMNDC1, ANKRD33, FXN, GDF1, POP7, HMGN5, SF3B5, WASF2, RITA1, PKNOX1, MCM5, STX6, PRAMEF11, AGRP, C2CD4C, MED31, EEFSEC, ARL2, TTLL3, ACACA, SEH1L, FKBP4, TP53TG5, ANAPC5, ADAP1,
FAU, CCT6A, NOL9, TTC31, REL, SRSF4, DNM2, NDUFC1, ACAP3, TTC36, PIGK, MAP2K7, HBM, PRPF4, OR4C3, GPSM3, ST13, FKBPL, H2BC6, SLC35E1, SBNO1, RIMBP3C, IFNGR2, MTBP, MED22,
GNL3L, RTCB, XRCC5, FRMD5, FUCA1, URB1, SYVN1, MMADHC, SYMPK, UBE2G2, CDK1, HSPD1, PPP1R15B, WDR38, RPL23A, MYH9, RBMX, ZNF680, SRBD1, KANSL1L, ALKBH2, POLD4, ZNF236, SFT2D1, CD2BP2,
IGBP1, VIPR2, CDC26, KCNJ9, FDFT1, CTDSPL2, HSPA5, SLC16A3, RBM19, LRRN4, CSK, FCGBP, PXN, FASTKD3, CABIN1, TAF5, ALG5, WDR25, RP11-178D12.1, MRPS23, SLC29A3, THOC1, RP11-884K10.5, ANKLE2, ATP5PO,
CMAS, HAUS1, PDZD7, DIPK1B, DCPS, H1-5, WDR4, CNTD1, RTN4R, LIPT1, NUDT17, HCFC2, MRPL11, MED10, RRP8, YWHAZ, IARS2, TANGO6, GALR2, HS6ST1, ERLIN1, HECTD1, C1QTNF5, SLC35B2, DNAJC19,
SEM1, SERPINA5, POLG, KCNG4, COA5, HS3ST3A1, CRLF3, RBKS, RRN3, CHORDC1, SDAD1, TPRKB, HUS1B, MUS81, ATP10A, VPS29, CUTA, MRPL51, KAT6A, MTPAP, SEC13, CCT3, FAM50A, RAD51B, RC3H1,
GSX1, RAD17, MEX3A, RPL7, SHQ1, RELB, PCBP2, AVP, DHX29, RLF, PAQR6, HOXA11, ARSL, CREB1, CATSPERD, DSPP, BORCS7, TEDC2, H2AC8, NBPF10, RANBP3, RPL4, C10orf71, TMEM31, MTG2,
GON7, ACYP2, COG1, ZNF28, SPAG1, SKP1, GUCA2A, POLR1D, ADAT2, ITGA4, CLDN3, ZDHHC12, VEZT, TMEM229A, DYM, VN1R2, OSTC, PHB1, C3orf38, KIF18B, COX6C, CENPF, IFI30, INTS9, CENPX,
ERV3-1, DNTTIP1, KIF4A, CORT, CYP8B1, CCL4L1, DPY30, UCN, GOSR2, GINS4, PRPF40A, MTIF2, YPEL5, PPIP5K2, TAB2, VCX3B, AHDC1, MGST1, CDK6, ZNF445, PARM1, SLC35A2, PITPNA, ZBTB5, ROMO1,
KRT82, GTF2B, MAGEH1, RSU1, PDS5A, FTSJ3, NAF1, RBM48, TFB2M, SRPRB, FEN1, GFRA3, ILF2, PPP1R11, ARNT2, HOXB4, SPOUT1, FBXL12, PKD1, EARS2, MMEL1, PFDN5, ZMYND19, COX4I2, PDS5B,
TCF15, PAPPA, SPCS1, ZDHHC22, BCCIP, DPP9, CCDC93, FOXRED1, AC008073.5, BRI3, UBASH3A, CCNB2, RPUSD2, ZNF585A, KHSRP, KRR1, USP37, RPL26, DMTF1, EXOSC2, RING1, NUP160, TMEM17

Screen: Cell-essential genes in NSC-CB660
This data set contains 3 ambiguous gene names and 75 unknown genes that were not loaded into ORCS.
Cells: NSC-CB660 (Neural Stem Cell Line)
Setup: Timecourse, 23 Days
Phenotype: cell proliferation
